Organism: Rattus norvegicus
Source: Enrichr library TG GATES 2020
Set type: genes differentially expressed in rat or human cells and tissues after a compound
Resource: https://toxico.nibiohn.go.jp/english/

Genes (57):
- Wsb1 (WD repeat and SOCS box-containing 1)
- Herpud1 (homocysteine inducible ER protein with ubiquitin like domain 1)
- ALDR5
- Grem2 (gremlin 2, DAN family BMP antagonist)
- LOC102553917
- Uba7 (ubiquitin-like modifier activating enzyme 7)
- Insig1 (insulin induced gene 1)
- Spring1 (SREBF pathway regulator in golgi 1)
- N4bp2l1 (NEDD4 binding protein 2-like 1)
- Slco1a4 (solute carrier organic anion transporter family, member 1a4)
- Ugt2b1 (UDP glucuronosyltransferase 2 family, polypeptide B1)
- Nr0b2 (nuclear receptor subfamily 0, group B, member 2)
- Tsx (testis specific X-linked gene)
- C2h4orf46 (similar to human chromosome 4 open reading frame 46)
- Bcl6 (BCL6, transcription repressor)
- Cyp1a1 (cytochrome P450, family 1, subfamily a, polypeptide 1)
- Nrbp2 (nuclear receptor binding protein 2)
- Zfp189 (zinc finger protein 189)
- Gpr68 (G protein-coupled receptor 68)
- Lrrn4 (leucine rich repeat neuronal 4)
- Avpr1a (arginine vasopressin receptor 1A)
- St6galnac4 (ST6 N-acetylgalactosaminide alpha-2,6-sialyltransferase 4)
- Usp2 (ubiquitin specific peptidase 2)
- Polg2 (DNA polymerase gamma 2, accessory subunit)
- Mfsd2a (MFSD2 lysolipid transporter A, lysophospholipid)
- B4galnt1 (beta-1,4-N-acetyl-galactosaminyl transferase 1)
- Tsku (tsukushi, small leucine rich proteoglycan)
- Klf15 (KLF transcription factor 15)
- Wfdc2 (WAP four-disulfide core domain 2)
- Cybb (cytochrome b-245 beta chain)
- Klf13 (KLF transcription factor 13)
- Onecut1 (one cut homeobox 1)
- Fabp2 (fatty acid binding protein 2)
- Lpin1 (lipin 1)
- LOC102549203 (uncharacterized LOC102549203)
- Pcp4l1 (Purkinje cell protein 4-like 1)
- Gpnmb (glycoprotein nmb)
- Nab2 (Ngfi-A binding protein 2)
- Osgin1 (oxidative stress induced growth inhibitor 1)
- Il6r (interleukin 6 receptor)
- Rtp3 (receptor (chemosensory) transporter protein 3)
- Pla2g12a (phospholipase A2, group XIIA)
- Net1 (neuroepithelial cell transforming 1)
- Hhex (hematopoietically expressed homeobox)
- Cyp4a1 (cytochrome P450, family 4, subfamily a, polypeptide 1)
- Tmbim7 (transmembrane BAX inhibitor motif containing 7)
- Angptl4 (angiopoietin-like 4)
- Bcl2l11 (Bcl2-like 11)
- Mgam (maltase-glucoamylase)
- Enc1 (ectodermal-neural cortex 1)
- Akr7a3 (aldo-keto reductase family 7 member A3)
- Lancl1 (LanC like glutathione S-transferase 1)
- Por (cytochrome p450 oxidoreductase)
- Sppl2a (signal peptide peptidase-like 2A)
- Zfp955a (zinc finger protein 955A)
- Retreg1 (reticulophagy regulator 1)
- Irx1 (iroquois homeobox 1)

Set: 24hr fluoxetine hydrochloride
